BRD-A16998493_etodolac_VCAP_6.0_h_10.0_um
Homo sapiens, Harmonizome dataset LINCS L1000 CMAP Signatures of Differentially Expressed Genes for Small Molecules

Set type: small molecule perturbation
Association: gene-small molecule associations by differential expression of gene following small molecule perturbation
Measurement: gene expression by L1000 assay

Increased expression (54):
1060P11.3, ADM, ANKRD10, ARHGAP29, ARPP19, CD200, CD40, CD9, CDC50B, CPB1, CRISP3, CYP1B1, DCLK1, DEPTOR, DMXL2, DUSP10, DYNLT3, EPB41L3, GLRX, HBB, LAMP2, LGR5, LOC100505650, LY96, MAFF,
MAP4K3, MSLN, MTSS1, MUC16, MYBL1, NRIP1, PDE10A, PSMF1, RAP2C, RAPGEF5, RNF6, S100A8, SERINC5, SGK1, SLC38A6, SLPI, SMC1A, SNAP23, SORL1, SPTSSA, ST6GALNAC5, STS, TFPI2, TPD52L1, TSC22D1,
TSPAN12, TVP23B, VPS28, XIST

Decreased expression (37):
VCAN, RPL27A, RPL37A, RPS21, PEBP1, RPS11, UBE2S, B3GNT1, SPINK1, PPIF, NPM1, KDM5D, SLC7A5, CD99, DDX3Y, ERP29, PLK1, SFN, SET, SELENOP, PNMA1, RPL38, FLNA, YTHDF1, AK4,
CTSG, FABP5, TP53, HPGD, COL1A1, FASN, NREP, LTBP3, UGDH, ACACB, EIF1AY, RPS4Y1
